Organism: Homo sapiens
Source: Enrichr library LINCS L1000 Chem Pert
Set type: genes differentially expressed after treatment with a drug or compound
Resource: https://clue.io/

Up-regulated or higher (37):
- AAK1 (AP2 associated kinase 1)
- AASS (aminoadipate-semialdehyde synthase)
- ACRV1 (acrosomal vesicle protein 1)
- ALDH6A1 (aldehyde dehydrogenase 6 family member A1)
- AMDHD2 (amidohydrolase domain containing 2)
- ARID5B (AT-rich interaction domain 5B)
- ARMCX6 (armadillo repeat containing X-linked 6)
- C11orf71 (chromosome 11 open reading frame 71)
- C2orf42 (chromosome 2 open reading frame 42)
- CA14 (carbonic anhydrase 14)
- CCDC59 (coiled-coil domain containing 59)
- CD68 (CD68 molecule)
- CDC45 (cell division cycle 45)
- DCK (deoxycytidine kinase)
- DLG1 (discs large MAGUK scaffold protein 1)
- DNAAF2 (dynein axonemal assembly factor 2)
- DNTTIP2 (deoxynucleotidyltransferase terminal interacting protein 2)
- EPB41L1 (erythrocyte membrane protein band 4.1 like 1)
- FAH (fumarylacetoacetate hydrolase)
- FGA (fibrinogen alpha chain)
- GBE1 (1,4-alpha-glucan branching enzyme 1)
- GOLGB1 (golgin B1)
- HERC6 (HECT and RLD domain containing E3 ubiquitin protein ligase family member 6)
- HMGA2 (high mobility group AT-hook 2)
- HTR3A (5-hydroxytryptamine receptor 3A)
- ICAM1 (intercellular adhesion molecule 1)
- KCNK1 (potassium two pore domain channel subfamily K member 1)
- NFIB (nuclear factor I B)
- PLS1 (plastin 1)
- PPP6R1 (protein phosphatase 6 regulatory subunit 1)
- PRCP (prolylcarboxypeptidase)
- PTK2B (protein tyrosine kinase 2 beta)
- RASA1 (RAS p21 protein activator 1)
- TDRD3 (tudor domain containing 3)
- TMEM131L (transmembrane 131 like)
- UTP25 (UTP25 small subunit processome component)
- VCL (vinculin)

Down-regulated or lower (65):
ABR GSTZ1 AOX1 ANK1 AKAP13 PCLAF NAXD C2CD5 KIF3B BNIP3 PPP1R14B CYLD IGHM GPD2 DRD2 CCR2 KBTBD2 CCHCR1 COPS7B ARTN RBM15B HUS1 OTUB1 ANGPT2 OGDH
YME1L1 ABAT ADCY9 APOOL ZNF132 LSM14A HNRNPH2 HDGFL3 COPS8 DLEC1 CREB3L1 SOX11 KRT19P2 CD81 MYDGF AMOT DNMT1 LHX1 POU4F3 RGS5 ANKRD12 C5 EDA2R INO80B MARS1
HLF WSB2 TSKU H2BC8 KCND2 PAK6 ATRX CCL5 SFRP1 HLTF CPOX CDK10 BTBD7 CALCRL DSG2

Gene list: CPC006 RMUGS 6H-nsc 23766-160.0
